Set: GAV-5-28
Species: Homo sapiens
Database: Enrichr library LINCS L1000 Chem Pert Consensus Sigs
Set type: genes differentially expressed after treatment with a drug or compound
Resource: https://maayanlab.cloud/sigcom-lincs/#/Download

Up-regulated or higher (246):
HAUS3, HIRA, RGS13, VPS13A, LAMB1, SMURF2, SERPINB5, COCH, ZNF331, KRT19, IGFBP1, RPS4Y1, EXPH5, FN1, DNAJB14, GPER1, PIK3IP1, DLD, NNMT, BTG1, SRPX2, MMP19, EAPP, PRMT3, COMP,
ADAM9, RNF6, RHOBTB3, IGF2BP3, IL1A, CDK17, SDC1, LAP3, MPO, COL16A1, ANXA10, TIMM9, LPXN, CAPN6, SPON2, FBN2, DCT, DSP, ANK2, HMGCS1, GSPT2, IFRD1, FCGBP, TNNT1, FAP,
PTPN13, FST, CNOT4, GPR137B, SLC16A6, SMYD3, UBL3, WASHC4, CDK8, VPS13C, SLC43A3, DHRS2, SPIN1, PLOD2, GUSB, LYN, HOMER1, IGSF3, ALOX5, RUNX1T1, FKBP14, ATXN7, EPHB2, EOGT, SDCBP,
TFF3, CTSH, PDE10A, NFATC3, PLPP3, PUF60, EFR3A, SAMSN1, LIPG, MFAP2, CHMP2A, FTH1, CYP1B1, LYPLA1, CRLF1, RAMP1, NRCAM, DNMT3A, TNC, CCDC86, GPX2, CAVIN3, PDLIM5, VEGFA, ACTA1,
RABGAP1L, E2F2, SRPK2, SCAF4, CCDC47, C2CD5, MACROD1, GALNT11, TCN1, SFN, ING3, IRS2, FBXO11, IKBKE, TRPC1, HK2, CA12, CKM, RTN3, ITGB4, LIF, THBS1, TYRP1, ABCC3, SPINK1,
ACTC1, STUB1, MAPK6, HEY1, RNF128, MYBPC2, SLC39A4, THBS4, CILP, IPO13, MACF1, LRPAP1, ADORA2B, TENM1, PPP1R3C, PTP4A2, CFH, LAMA3, ABHD2, PENK, GPX3, TEX10, STK26, MT1X, FLNC,
MAGED1, ABHD6, NUPR1, HSD17B2, NAMPT, TCFL5, MAGEA3, KLHL41, PTN, PKIA, SLC38A1, PTBP2, FCER2, FAT2, SULT1C2, BACH1, SRC, CHPT1, DNAJA3, TTN, MMP9, TGFBI, GRB2, EFNA5, GBE1,
EDEM1, ACAN, BCL2L13, TMT1A, SRPX, PDGFRL, PCGF3, ZNF586, NFAT5, KANSL2, HP, LOX, AKAP1, RAB14, SEC24D, NLGN1, KDM5D, TXNIP, TOB1, FLG, GDF15, TBL1X, FKBP11, EEF1D, CFD,
HMOX1, TFPI, S100A2, DSC3, AREG, ASS1, LRP12, SLC39A14, GALNT1, ELF1, PKP1, ZNF468, CXCL8, RELN, MLPH, ENC1, SLN, RNF139, ZNF264, RAP2A, TMX4, CHST2, EIF1AY, VCAN, ZFPM2,
PCNA, SLBP, KRT14, ZCCHC8, ABCD3, PRAME, NOAZFP, INHBA, TNNI2, ENOPH1, RGS2, KRR1, PTER, MAOA, NUP85, MCUB, GAL, CTSK, TNNI1, DSE, ZNF91

Down-regulated or lower (240):
CRIP1, SLPI, TSPAN13, YME1L1, NCALD, NUDT21, ELL2, BST2, CETN2, FLNA, FGF13, EPHX1, ITGA4, LCP2, C7, GMPR, RNF167, OGA, HLA-F, CIAO3, BTN3A2, DEFB1, APOL3, CD48, IGFBP5,
TAP1, LITAF, ATP6AP1, NEFH, LTF, PHF10, CPB1, CSGALNACT1, XAF1, HBB, MED6, CXCR4, TARBP1, CRK, FOSB, SCGB2A1, GZMK, MSH2, CCL2, PCK1, TGFBR3, RBMS1, ID2, UNC13B, SUPT3H,
ERAP2, MAL, MFSD6, IDO1, ENPP2, B3GNT2, NPTXR, MYRF, UCHL1, SPTBN1, TUBB2A, PINK1, CTBP2, LAMP5, NCAM1, WFDC1, NKG7, HLA-DPB1, CLIC5, TYRO3, GREB1, SMARCA1, CPM, OPTN, ARHGEF3,
CXCL10, CLDN10, SCYL2, GSTA1, NR2F1, ALDH5A1, ADAT1, SOX17, SYT1, APBB2, DDX21, IL2RG, ATP5F1B, GDI1, TERF2, CXADR, MUC4, SERPINB6, PTPRN2, WAC, GZMH, MEF2C, TNFSF10, TSPAN8, RBMX,
KLRK1, CASP10, CRISP3, LUM, RAB23, HSPA12A, ANXA1, KAZN, HLA-DQA1, COBLL1, MYLK, RPP40, CCL4, FAM171A1, ITGB1BP1, DCAF10, CES1, AOC3, MAOB, PDE2A, SST, VLDLR, CX3CL1, HLA-DRB1, PIP4K2B,
SLC27A2, SCAMP1, SORBS2, CD2, NR2F2, ANXA2, MAP7, JADE2, DHTKD1, PRF1, TXNDC9, PDP1, CEP57, ST6GAL1, GZMA, EGR2, ZDHHC14, SERPINA5, RTN1, RAPGEF5, MEX3D, PRKCH, CRIP2, SLC47A1, GOLT1B,
FZD5, KLF4, SFXN3, IRF1, C2CD2, CCL5, TNS1, DAXX, MGST3, MAP2K2, SNX10, DHCR24, CEACAM6, RAP1GAP2, HSP90AA1, IFNG, LMO4, MCOLN1, GDI2, PBX1, HOXB7, SPRR3, HSPA6, EXOC5, HIKESHI,
XCL1, SH3BP4, FGF9, TCF21, CEACAM1, RASA4, RELB, MEIS1, PIP5K1B, FMO2, YWHAE, CS, HDAC9, NEDD9, ADGRL2, GIMAP4, CXCL11, KRT18, CYBRD1, MTA1, SHROOM2, RCAN2, NPY, RERE, ARG2,
CHMP4A, COL4A2, TMEM126B, AGPS, SELENOP, WASF2, BLNK, SRSF1, HLA-B, RPS6KA2, ASRGL1, SHTN1, ESR1, CD8A, CDC42BPB, DRC9, GZMB, PROM1, CPE, SNAP25, CXCL9, TMSB15A, ALDH1A1, GRB14, MAMLD1,
RASGRP1, WLS, TAF9B, GPR171, NDC1, TRIB2, RALB, CAPNS1, ATP6V1D, PLAC8, BEX1, DHRS9, TMEM135, PEX11A, HLA-C
